# 5279552-960

Organism: Homo sapiens
Source: Harmonizome dataset CMAP Signatures of Differentially Expressed Genes for Small Molecules
Set type: small molecule perturbation
Association: gene-small molecule associations by differential expression of gene following small molecule perturbation
Measurement: gene expression by microarray

Increased expression (99):
POLR1B RPL37A SDC3 JUND POLH TLE1 MMP19 BCL9 ATF3 MT1G HOXC10 KIAA0894 ADGRE5 KCNK15 ZNF721 MITF PRICKLE3 RDH11 DTNA SMG5 CTDSPL CYP1A2 TRAPPC9 CENPO ZNF286A
RHOBTB2 IKBKG CYP1B1 ZNF79 SEMA4D ZNF500 PAPOLA PLA2G3 S100A8 NEDD9 RPS6KA5 AP2B1 ALDH1A3 NSUN5P2 GABPA PLAGL2 SERPINB6 ST7 ABCB9 GRB10 MAPRE2 MAST4 S100A11 NPFFR1 REL
DIAPH1 SCAI RAD54L2 SCUBE2 DST PLCB1 SCML2 IGHG1 TRA2A SIDT2 MAP2K5 PKD2 RPAIN KLF9 PPFIBP1 HBEGF BMP1 LONRF3 GK3 UBAP2L AKR1C1 ST3GAL5 CLBA1 SLC25A21 FCHSD2
SLC48A1 KIF18B FBXL2 SHANK2 TMEM231 PCM1 SH2D4A RBFOX2 ABCC4 CYFIP2 EPOR SLC7A11 SOD2 C1orf105 CYP1A1 BBOF1 DDX52 ATG4B ZNF76 GMEB1 HMOX1 DSCAM LRIG1 APC

Decreased expression (98):
PIP5K1C SARS2 EGR3 PRPH PLD3 ADCY6 EHD3 MTHFSD IPO8 MINDY1 ZNF668 TAF15 NUS1P3 ARHGAP45 GIT1 SMPD2 CGREF1 CAD STXBP2 DHRS2 PDP1 HPSE THOP1 BPGM DUSP8
CLSTN2 ASPHD1 BBC3 SREBF1 SCMH1 ASPSCR1 MTA2 RAB4B DNAJC24 IGFBP6 PCBP4 ARHGDIB FANCE SCD5 AMPD2 SEC61A2 PP14571 TMEM51 SLC16A2 TTBK2 MVD STBD1 ABLIM3 MTMR12 WDR25
CNKSR1 RAB33B NFE2L3 ZNF492 CDKN2C SAMHD1 TUBA3C ZNF35 NT5E LYPLA2P1 NISCH SLC26A6 MYO9A SLC35C1 REPS2 SYBU RPRM ZNF586 RNF43 ABHD4 SLC17A5 MYBBP1A XRCC1 ZFP69B NRGN
SGTA NCS1 GTF2H3 DZANK1 TCTN1 DIP2A PRMT7 GHR FAM114A2 H2AC11 SPECC1L YJU2 CRABP1 IRX4 IGFLR1 NPY5R ARMC6 PTCD2 TOE1 BCL11B LHPP ENTPD5 CENPQ
